Gene list: CRCGN010_HEPG2_24H:M17
Species: Homo sapiens
Database: Harmonizome dataset Carcinogenome Chemical Perturbation Carcinogenicity Signatures
Description: isoniazid 2.51 um perturbation at 24 h in HEPG2 (Carcinogenome)
Set type: small molecule perturbation
Association: gene-small molecule perturbation associations by differential expression of gene following small molecule perturbation
Measurement: gene expression by L1000 assay

Increased expression (31):
ABCC5, CYCS, CHN1, GSTZ1, CBR3, MINDY1, RPL39L, JADE2, CSK, HOXA10, ABHD6, ADGRE5, HLA-DRA, MAP7, PPARG, NOTCH1, DYNLT3, CHMP6, RRAGA, FPGS, FZD7, PRR15L, PEX11A, ZFP36, KDM5A,
ANKMY2, MAGEF1, HOOK2, PRPF39, POLE2, DNA2

Decreased expression (47):
- CCNB2 (cyclin B2)
- LDHD (lactate dehydrogenase D)
- VAT1 (vesicle amine transport 1)
- PPP2R5E (protein phosphatase 2 regulatory subunit B'epsilon)
- TLR4 (toll like receptor 4)
- CCDC86 (coiled-coil domain containing 86)
- ADI1 (acireductone dioxygenase 1)
- SLC35F2 (solute carrier family 35 member F2)
- MAP4K4 (mitogen-activated protein kinase kinase kinase kinase 4)
- NT5DC2 (5'-nucleotidase domain containing 2)
- DNM1L (dynamin 1L)
- DHRS7 (dehydrogenase/reductase 7)
- ST6GALNAC2 (ST6 N-acetylgalactosaminide alpha-2,6-sialyltransferase 2)
- HSD17B11 (hydroxysteroid 17-beta dehydrogenase 11)
- DNAJA3 (DnaJ heat shock protein family (Hsp40) member A3)
- PPP2R3C (protein phosphatase 2 regulatory subunit B''gamma)
- ZNF586 (zinc finger protein 586)
- NGRN (neugrin, neurite outgrowth associated)
- GNAS (GNAS complex locus)
- SNX11 (sorting nexin 11)
- SMNDC1 (survival motor neuron domain containing 1)
- ARID5B (AT-rich interaction domain 5B)
- HEATR1 (HEAT repeat containing 1)
- SAP130 (Sin3A associated protein 130)
- HERPUD1 (homocysteine inducible ER protein with ubiquitin like domain 1)
- SYP (synaptophysin)
- DEPP1 (DEPP autophagy regulator 1)
- CD58 (CD58 molecule)
- GRIK4 (glutamate ionotropic receptor kainate type subunit 4)
- IDO1 (indoleamine 2,3-dioxygenase 1)
- MAPK13 (mitogen-activated protein kinase 13)
- CAPN5 (calpain 5)
- EPHB6 (EPH receptor B6)
- GPR37L1 (G protein-coupled receptor 37 like 1)
- KDM3A (lysine demethylase 3A)
- DERA (deoxyribose-phosphate aldolase)
- SNTG2 (syntrophin gamma 2)
- TIMELESS (timeless circadian regulator)
- TXNDC9 (thioredoxin domain containing 9)
- CBX2 (chromobox 2)
- INSM1 (INSM transcriptional repressor 1)
- SIGLEC5 (sialic acid binding Ig like lectin 5)
- AP3B2 (adaptor related protein complex 3 subunit beta 2)
- HYOU1 (hypoxia up-regulated 1)
- MS4A2 (membrane spanning 4-domains A2)
- ST7L (suppression of tumorigenicity 7 like)
- ZDHHC6 (zDHHC palmitoyltransferase 6)
